Organism: Homo sapiens
Source: Enrichr library LINCS L1000 Chem Pert Consensus Sigs
Set type: genes differentially expressed after treatment with a drug or compound
Resource: https://maayanlab.cloud/sigcom-lincs/#/Download

Up-regulated or higher (245):
FADS3, CST1, DCT, POU2AF1, GLA, PTGS2, UCHL1, HSD17B7, CHMP4A, CDKN1C, MSMO1, PTRH2, CHIC2, GLDC, SEMA3C, DDX10, CELSR2, FJX1, ICAM2, BNIP3L, EFNB2, XBP1, CTSV, CCDC86, ASPN,
PNMA2, PCK2, TMT1A, LMO3, ATP1B3, CD177, CTSK, COL4A5, JAG1, DDIT3, CLDN1, PDE1A, ITPR3, SLIT2, PDGFRA, OPN3, HAUS2, SMCO4, MNT, EDEM1, HOXB6, ENTPD4, VLDLR, TNFAIP6, NFE2L3,
INHBA, MTHFD2, ZNF185, SFRP1, SCNN1A, NAMPT, FADS1, LAMB1, SEMA3B, BICC1, VTCN1, SLC39A14, SLC38A1, BIRC3, SLC7A1, MT2A, APOBEC3B, KRT7, PHLDA1, UCHL3, TNFRSF10B, SCAND1, COL11A1, CACNA1D, RPL39L,
ALOX5, PLOD2, THY1, TGFB1I1, MAPK13, DNAJC6, CST6, SERPINA1, BTG3, NINL, MT1F, CFB, F3, ADAMTS1, FN1, ELOVL5, FADS2, APBB2, AEBP1, LIN28A, CNIH4, ACSL1, SLC35F2, DDIT4, UGDH,
MT1M, GPX3, SLC19A2, FBN2, PTPN12, PTK2, RARRES1, SPINT2, RGS4, STXBP2, SCUBE2, SEC62, IGFBP1, TJP2, TMX4, KCNK3, CXADR, MICALL1, GFPT2, DPYSL2, KCNK12, MAGEA3, KRT23, TWIST1, CLDN3,
PACSIN2, CRISPLD2, IGF2BP3, MCOLN1, C3, PLAU, IGF1, GRB7, XPNPEP1, CXCL13, KIF13B, ARHGEF2, INSIG1, RELB, NR2F6, GNG4, KRT14, PNMA8A, TIMM9, WIPI1, LRIG1, SH3TC1, CFD, MYLK, ELF5,
MT1H, SAP30, PDGFA, ENOPH1, SCG5, VPREB1, EPCAM, PAX5, ZNF160, ENPP1, LXN, HILPDA, MFAP5, AHSG, GULP1, PLAAT3, GPM6B, SLC3A2, GPRC5A, PHGDH, TMEM45A, ASNS, CLIP2, FGG, SERINC5,
CTH, TCL1A, SGCE, SERPINA3, PDE8B, LAMA5, PDGFC, FST, SQSTM1, MT1E, STC2, SH3BGRL, ANXA7, AKAP12, RFNG, TMEM106B, DEGS1, APOLD1, MT1HL1, VEGFA, BAG2, CLGN, EFEMP1, ZMYM2, KRT8,
FASN, AIMP2, VPREB3, TOX, RGS5, ZNF91, PFN2, NVL, SPOCK1, TUFT1, GEM, CXCL8, PDGFRL, STK39, NAV2, PRSS3, NFE2L1, PTX3, GDF15, SLC39A4, LARP6, ADD3, SLC24A3, CBS, ARHGEF10,
MME, BASP1, CYP51A1, KHDRBS3, CCN2, BCAT1, COCH, PLAT, IL6, CXCL2, IRS2, S100A7, TRPS1, PEG10, HMGCS1, LEF1, OGFRL1, CD9, MT1G, CAMK2N1

Down-regulated or lower (245):
ABHD10, ACSL5, ACTB, ACTC1, ADAM28, ADH1C, AFG2B, AK5, AKR1B10, ALDH1A1, ALDH3B2, ALDH7A1, ALDOA, AMPH, ANGPT1, ANXA6, AP5M1, APH1A, AQP1, ATP5F1B, ATP5F1D, ATXN1, BAG3, BIN1, BTBD3,
CA2, CAB39, CALCRL, CALHM2, CASP10, CASP2, CASP8, CCDC85B, CCNA1, CCR1, CCR2, CCT4, CD200, CD93, CD99, CDC25A, CDC42, CDC42EP4, CDK1, CEACAM5, CHST1, CLC, CLDN10, CLEC2B, CLIP3,
CLNS1A, CNN2, CNOT6, COG2, COL2A1, COL3A1, CRTC3, CRYBG1, CRYM, CSF1R, CSTA, CTNND1, CTSH, CTSZ, CYFIP1, CYTL1, DAPK1, DCAF6, DCTN3, DNAJB1, DNM1L, DUSP11, DUSP2, EFNB3, EIF4G1,
ELF3, EXPH5, F12, FAM50B, FASTKD5, FCER1A, FMO3, FRZB, GASK1B, GATM, GIMAP6, GJA1, GLUL, GPM6A, GPRC5B, GREM2, GSTA1, HBB, HEBP2, HERC1, HMG20B, HMGCS2, HMOX2, HNRNPA0, HOPX,
HP, HPGD, HS3ST1, HSD17B10, HSPA1A, HSPA8, HSPB1, HSPB8, HSPE1, ICAM4, IDH2, IFITM3, IFNGR1, IGFBP2, IL32, IL6R, IMPA2, ITGA6, ITGB2, ITM2C, KANK1, KCTD12, KCTD5, KDM1A, KIAA0753,
KIF20A, KRT13, LBP, LDHA, LGALS8, LMNB1, LMO2, LPAR6, LSM5, MDFIC, MECOM, MEIS1, METAP2, MLF2, MLLT3, MMP12, MMP7, MMP9, MN1, MPPED2, MREG, MRPL11, MSN, MSX1, NCAM1,
NDN, NDP, NDUFA1, NKG7, NSG1, NXT2, OIP5, OLFM1, PCF11, PDZK1, PEX11B, PIAS1, PIGR, PIN1, PIP4K2B, PLAC8, PLCB3, PLEK, POLR2B, PON3, PPID, PPP1R3C, PRC1, PRKCB, PRR7,
PRTN3, PWP1, RAB13, RAB5C, RAP2C, RBM14, RGS10, RHOBTB1, RNF130, RPP14, RPS5, RPS6KA1, RPS6KA5, RTF1, RTN2, RUNX3, S100A8, SELENOW, SELL, SERPINE2, SET, SH3BGRL3, SH3BP4, SIRPA, SKP2,
SLC1A3, SLC25A5, SNRPF, SORD, SPAG6, SPON1, SRD5A1, SRGN, SRSF1, SST, ST3GAL5, STAT1, STAT4, SUB1, SULT1C2, SUPV3L1, SUV39H1, TARDBP, TARP, TCN1, TCP1, TDO2, THAP12, TIPARP, TMPO,
TNFRSF21, TRIP6, TSPAN8, TUBB, TUBB2A, TXN, TXNL4B, UBA6, UBE2N, UBR7, UGT2B28, UQCRFS1, VAMP5, VASH1, VBP1, WNT5A, ZC3HAV1, ZDHHC13, ZSCAN31, ZW10

Gene set: STOCK1S-03920
